Organism: Homo sapiens
Source: ChEA3 benchmark signatures
Content: genes that go down after a single transcription factor is knocked out, knocked down or overexpressed (GEO study)

Genes (288):
AAAS, ABHD12, ACLY, ACSS2, ACTA2, ACTG1, ACTN4, ADRA2C, AHCY, AHSG, ALDH1A1, ALG3, AMBP, ANXA4, ANXA6, AP2M1, AP2S1, APEX1, APMAP, APOA1, APOC3, ARHGDIA, ARL2, ARL6IP1, ATP5F1B,
ATP5MG, ATP5MK, ATP5PD, ATP6V0C, B4GALT2, BANF1, BCL2L1, BOLA3, BSG, C3, CALM3, CAPZB, CD7, CD99, CDIPT, CDK2AP1, CDK4, CERS2, CES1, CFL1, CHCHD2, CIAO2B, CIRBP, CLDN1, CLDN6,
COPS6, COX6B1, COX7A2, COX8A, CSNK2B, CSRP1, CST3, CSTB, CTSB, CTSD, CUTA, CYB5A, DCTPP1, DCXR, DDTL, DGAT1, DHCR7, EBP, ECH1, ECHS1, EIF6, ELOVL5, ENO1, ENTPD6, EPAS1,
ERGIC3, ERH, ETNK2, F2, F8A1, FABP1, FADS1, FADS2, FASN, FBXO44, FCGRT, FGA, FGB, FOXD4L4, FTL, GAPDH, GLRX5, GLUD2, GM2A, GNG5, GPI, GPX2, GPX4, GRN, GSN,
GUCD1, H2BC12L, HADHA, HINT1, HLA-B, HNF4A, HNRNPL, HP, HPD, HPX, HSD17B10, HSD17B2, IDH1, IDH3B, IFI30, INS-IGF2, ISYNA1, KDELR1, KRT8, KRTAP5-7, LGALS3BP, LMAN2, LSM4, LSS, MAL2,
MAT1A, MAZ, MDH2, MDK, MICOS10, MIF, MLF2, MRPL37, MRPL51, MT1F, MT1G, MT1L, MT1X, MT2A, MTCH2, MVD, MYL6, NAGK, NAXE, NDUFA1, NDUFAB1, NDUFB9, NDUFS2, NDUFS3, NEDD8,
NEU1, NHERF1, NOTUM, NPC2, NT5DC2, OAZ1, ORM1, ORM2, OTUB1, P4HB, PA2G4, PAH, PCYT2, PDLIM1, PEG10, PFN1P2, PGD, PHB1, PHGDH, PIPOX, PKM, PLK1, PLRG1, PMF1, POLDIP2,
POLR2F, POLR2H, POLR2L, POR, PPIAL4G, PPT2-EGFL8, PRDX5, PRELID1, PSAP, PSMB6, PSMF1, PTDSS1, PTMS, RAB1B, RAB5C, RALY, RBP4, RBX1, RNPS1, RPL10, RPL17, RPL21P28, RPL24, RPL27, RPL30,
RPL31, RPL35, RPL35A, RPL36A, RPL38, RPL39, RPLP0, RPLP1, RPLP2, RPS10, RPS11, RPS13, RPS14, RPS15A, RPS16, RPS17, RPS18, RPS19, RPS2, RPS20, RPS26, RPS27, RPS27A, RPS28, RPS5,
RPSA, SALL1, SCAMP2, SCARB1, SCARNA17, SEC61G, SERPINA1, SERPINA7, SERPINC1, SERPIND1, SERPINF1, SERPINF2, SLC13A5, SLC16A13, SLC25A1, SLC25A10, SLC2A2, SLC39A5, SLC5A6, SLC7A5, SLIRP, SNORD13, SNORD33, SNORD57, SNRPB,
SNX17, SORD, SPINK1, SRM, SULF2, SUMO3, TAF10, TECR, TF, TGFBI, TIMP3, TKFC, TLCD3A, TMA7, TMBIM6, TMEM214, TMEM258, TMSB10, TRAPPC1, TRIM28, TRMT112, TUBB, TUBG1, TUFM, UBA52,
UBD, UBL5, UGT2B4, UQCRHL, UXT, VAMP8, VIL1, VKORC1, VTN, WBP1, WHR1, YWHAE, ZFP36L2

Experiment: THRA MUT HUMAN GSE29159 CREEDSID GENE 1695 DOWN
